Organism: Homo sapiens
Source: Harmonizome dataset Tahoe Therapeutics Tahoe 100M Perturbation Atlas
Set type: drug perturbation
Association: gene-drug perturbation associations by differential expression of gene following drug perturbation
Measurement: gene expression by RNA-seq

Increased expression (100):
- HSP90AB1 (heat shock protein 90 alpha family class B member 1)
- EGLN1 (egl-9 family hypoxia inducible factor 1)
- CD109 (CD109 molecule)
- HILPDA (hypoxia inducible lipid droplet associated)
- CDC73 (cell division cycle 73)
- RNF145 (ring finger protein 145)
- KMT2E (lysine methyltransferase 2E (inactive))
- NUP58 (nucleoporin 58)
- HIF1A (hypoxia inducible factor 1 subunit alpha)
- ERO1A (endoplasmic reticulum oxidoreductase 1 alpha)
- NAMPT (nicotinamide phosphoribosyltransferase)
- HELZ (helicase with zinc finger)
- ZNF292 (zinc finger protein 292)
- RAB8B (RAB8B, member RAS oncogene family)
- WDR43 (WD repeat domain 43)
- DHX15 (DEAH-box helicase 15)
- RAD23B (RAD23 nucleotide excision repair protein B)
- PUM1 (pumilio RNA binding family member 1)
- XPO1 (exportin 1)
- NPM1 (nucleophosmin 1)
- BTAF1 (B-TFIID TATA-box binding protein associated factor 1)
- FNDC3B (fibronectin type III domain containing 3B)
- FBXO7 (F-box protein 7)
- ACSL3 (acyl-CoA synthetase long chain family member 3)
- MIMS1 (mitochondrial inner membrane structural 1)
- ATP13A3 (ATPase 13A3)
- HNRNPM (heterogeneous nuclear ribonucleoprotein M)
- HNRNPU (heterogeneous nuclear ribonucleoprotein U)
- MDM2 (MDM2 proto-oncogene)
- EPS8 (EGFR pathway substrate 8, signaling adaptor)
- PPME1 (protein phosphatase methylesterase 1)
- NEK7 (NIMA related kinase 7)
- NT5C3A (5'-nucleotidase, cytosolic IIIA)
- KDM6A (lysine demethylase 6A)
- PPP1R15A (protein phosphatase 1 regulatory subunit 15A)
- RLF (RLF zinc finger)
- COPA (coat protein complex I subunit alpha)
- FIP1L1 (factor interacting with PAPOLA and CPSF1)
- MKRN1 (makorin ring finger protein 1)
- MRTFA (myocardin related transcription factor A)
- DDIT4 (DNA damage inducible transcript 4)
- RAD21 (RAD21 cohesin complex component)
- SREK1 (splicing regulatory glutamic acid and lysine rich protein 1)
- LAMP2 (lysosome associated membrane protein 2)
- HNRNPDL (heterogeneous nuclear ribonucleoprotein D like)
- BNIP3 (BCL2 interacting protein 3)
- KMT2C (lysine methyltransferase 2C)
- CANX (calnexin)
- KDM1A (lysine demethylase 1A)
- ARRDC3 (arrestin domain containing 3)
- INPP4B (inositol polyphosphate-4-phosphatase type II B)
- PTPRJ (protein tyrosine phosphatase receptor type J)
- TOP2B (DNA topoisomerase II beta)
- DYRK1A (dual specificity tyrosine phosphorylation regulated kinase 1A)
- CAPZA2 (capping actin protein of muscle Z-line subunit alpha 2)
- ANP32A (acidic nuclear phosphoprotein 32 family member A)
- SET (SET nuclear proto-oncogene)
- TNKS (tankyrase)
- AMBRA1 (autophagy and beclin 1 regulator 1)
- HOMER1 (homer scaffold protein 1)
- VAPA (VAMP associated protein A)
- MIER1 (MIER1 transcriptional regulator)
- HNRNPR (heterogeneous nuclear ribonucleoprotein R)
- LUC7L2 (LUC7 like 2, pre-mRNA splicing factor)
- WAC (WW domain containing adaptor with coiled-coil)
- STOM (stomatin)
- NCKAP1 (NCK associated protein 1)
- SCAF4 (SR-related CTD associated factor 4)
- RBPJ (recombination signal binding protein for immunoglobulin kappa J region)
- PPP4R2 (protein phosphatase 4 regulatory subunit 2)
- MAP4K5 (mitogen-activated protein kinase kinase kinase kinase 5)
- SERINC1 (serine incorporator 1)
- MXI1 (MAX interactor 1, dimerization protein)
- PSMC6 (proteasome 26S subunit, ATPase 6)
- UBA2 (ubiquitin like modifier activating enzyme 2)
- CCNT2 (cyclin T2)
- CPEB2 (cytoplasmic polyadenylation element binding protein 2)
- GTF2I (general transcription factor IIi)
- ARL8B (ARF like GTPase 8B)
- INSIG2 (insulin induced gene 2)
- CNOT8 (CCR4-NOT transcription complex subunit 8)
- TRA2A (transformer 2 alpha homolog)
- FUBP1 (far upstream element binding protein 1)
- PGK1 (phosphoglycerate kinase 1)
- PSMD14 (proteasome 26S subunit, non-ATPase 14)
- ENTPD7 (ectonucleoside triphosphate diphosphohydrolase 7)
- SSBP2 (single stranded DNA binding protein 2)
- IWS1 (interacts with SUPT6H, CTD assembly factor 1)
- EIF3E (eukaryotic translation initiation factor 3 subunit E)
- UAP1 (UDP-N-acetylglucosamine pyrophosphorylase 1)
- G3BP2 (G3BP stress granule assembly factor 2)
- ANXA5 (annexin A5)
- HMGB2 (high mobility group box 2)
- TFG (trafficking from ER to golgi regulator)
- SLMAP (sarcolemma associated protein)
- TOP1 (DNA topoisomerase I)
- VPS26A (VPS26 retromer complex component A)
- KIF5B (kinesin family member 5B)
- OSBPL9 (oxysterol binding protein like 9)
- HNRNPA3 (heterogeneous nuclear ribonucleoprotein A3)

Decreased expression (100):
- GAPDH (glyceraldehyde-3-phosphate dehydrogenase)
- FN1 (fibronectin 1)
- VIM (vimentin)
- GPC6 (glypican 6)
- MAGI2 (membrane associated guanylate kinase, WW and PDZ domain containing 2)
- NDRG1 (N-myc downstream regulated 1)
- MT2A (metallothionein 2A)
- FMN1 (formin 1)
- HIVEP3 (HIVEP zinc finger 3)
- ACTG1 (actin gamma 1)
- MDGA2 (MAM domain containing glycosylphosphatidylinositol anchor 2)
- IFI16 (interferon gamma inducible protein 16)
- PABPC1 (poly(A) binding protein cytoplasmic 1)
- TMSB10 (thymosin beta 10)
- HLA-B (major histocompatibility complex, class I, B)
- PITPNC1 (phosphatidylinositol transfer protein cytoplasmic 1)
- EGR1 (early growth response 1)
- IMMP2L (inner mitochondrial membrane peptidase subunit 2)
- LOC112694756 (uncharaterized LOC112694756)
- SERPINE2 (serpin family E member 2)
- NLGN1 (neuroligin 1)
- RPLP1 (ribosomal protein lateral stalk subunit P1)
- P4HB (prolyl 4-hydroxylase subunit beta)
- TNNC1 (troponin C1, slow skeletal and cardiac type)
- ATXN1 (ataxin 1)
- ZBTB20 (zinc finger and BTB domain containing 20)
- POLR2A (RNA polymerase II subunit A)
- ICAM1 (intercellular adhesion molecule 1)
- LMNA (lamin A/C)
- ASPH (aspartate beta-hydroxylase)
- PRKRIP1 (PRKR interacting protein 1)
- IER3 (immediate early response 3)
- BACE2 (beta-secretase 2)
- IFRD1 (interferon related developmental regulator 1)
- TMTC2 (transmembrane O-mannosyltransferase targeting cadherins 2)
- NPAS2 (neuronal PAS domain protein 2)
- WWTR1 (WW domain containing transcription regulator 1)
- FUS (FUS DNA/RNA binding protein)
- IGFBP3 (insulin like growth factor binding protein 3)
- ZMYND8 (zinc finger MYND-type containing 8)
- NPC1 (NPC intracellular cholesterol transporter 1)
- TBC1D22A (TBC1 domain family member 22A)
- GBE1 (1,4-alpha-glucan branching enzyme 1)
- NAV1 (neuron navigator 1)
- TPT1 (tumor protein, translationally-controlled 1)
- TAGLN2 (transgelin 2)
- TM4SF1 (transmembrane 4 L six family member 1)
- PCDH7 (protocadherin 7)
- RPS8 (ribosomal protein S8)
- POTEF (POTE ankyrin domain family member F)
- PTMA (prothymosin alpha)
- CD74 (CD74 molecule)
- OSMR (oncostatin M receptor)
- RAB7A (RAB7A, member RAS oncogene family)
- AHNAK (AHNAK nucleoprotein)
- RPL35A (ribosomal protein L35a)
- SFTPA2 (surfactant protein A2)
- EXOC4 (exocyst complex component 4)
- NUCKS1 (nuclear casein kinase and cyclin dependent kinase substrate 1)
- VGF (VGF nerve growth factor inducible)
- PARVB (parvin beta)
- SMYD3 (SET and MYND domain containing 3)
- CTSD (cathepsin D)
- ARPC2 (actin related protein 2/3 complex subunit 2)
- VDAC1 (voltage dependent anion channel 1)
- ACTN1 (actinin alpha 1)
- ACTN4 (actinin alpha 4)
- CALD1 (caldesmon 1)
- PAX3 (paired box 3)
- PKM (pyruvate kinase M1/2)
- CUX1 (cut like homeobox 1)
- LOC102724023 (glutamine amidotransferase class 1 domain containing 3B)
- ZSWIM6 (zinc finger SWIM-type containing 6)
- PTCHD4 (patched domain containing 4)
- VCL (vinculin)
- SDC2 (syndecan 2)
- CALU (calumenin)
- PDE10A (phosphodiesterase 10A)
- CABIN1 (calcineurin binding protein 1)
- RPS6 (ribosomal protein S6)
- S100A10 (S100 calcium binding protein A10)
- RPS19 (ribosomal protein S19)
- PTPRM (protein tyrosine phosphatase receptor type M)
- FRMD4A (FERM domain containing 4A)
- COL19A1 (collagen type XIX alpha 1 chain)
- ANKRD12 (ankyrin repeat domain 12)
- DCBLD2 (discoidin, CUB and LCCL domain containing 2)
- NCOA7 (nuclear receptor coactivator 7)
- ENO2 (enolase 2)
- UBC (ubiquitin C)
- TIMP2 (TIMP metallopeptidase inhibitor 2)
- LAMB1 (laminin subunit beta 1)
- WDPCP (WD repeat containing planar cell polarity effector)
- ASAP1 (ArfGAP with SH3 domain, ankyrin repeat and PH domain 1)
- IGF2 (insulin like growth factor 2)
- MYO1E (myosin IE)
- BABAM2 (BRISC and BRCA1 A complex member 2)
- ITPR2 (inositol 1,4,5-trisphosphate receptor type 2)
- MMP14 (matrix metallopeptidase 14)
- PTPRG (protein tyrosine phosphatase receptor type G)

Gene set: Loperamide (hydrochloride)_C32
Loperamide (hydrochloride) perturbation in C32 cell line (Tahoe Therapeutics)
